Organism: Homo sapiens
Source: Harmonizome dataset NIBR DRUG-seq U2OS MoA Box Gene Expression Profiles
Set type: drug perturbation
Association: gene-drug perturbation associations by differential expression of gene following drug perturbation
Measurement: gene expression by RNA-seq

Increased expression (2):
- SF3B6 (splicing factor 3b subunit 6)
- MYL6 (myosin light chain 6)

Decreased expression (10):
VPS45, TSPAN9, AVPI1, TNFRSF10B, IDH3A, PIAS3, HGH1, NMU, GATC, ZNF644

Set: BF-02-AC95_0.01uM
Dose=0.01uM, 3,3'-((Propane-2,2-diylbis(2,6-dibromo-4,1-phenylene))bis(oxy))bis(1-morpholinopropan-2-ol), beta-Amyloid (Abeta) Aggregation Inhibitors targeting APP (Novartis, 3090938)
Link: https://pubchem.ncbi.nlm.nih.gov/compound/3090938
